BRD-K23673040_(Naphthalen-1-ylamino)-acetic acid [1-(5-nitro-furan-2-yl)-meth-(E)-ylidene]-hydrazide_HA1E_24.0_h_10.0_um
Homo sapiens, Harmonizome dataset LINCS L1000 CMAP Signatures of Differentially Expressed Genes for Small Molecules

Set type: small molecule perturbation
Association: gene-small molecule associations by differential expression of gene following small molecule perturbation
Measurement: gene expression by L1000 assay

Increased expression (46):
- AKR1C1 (aldo-keto reductase family 1 member C1)
- RNASE1 (ribonuclease A family member 1, pancreatic)
- UCHL1 (ubiquitin C-terminal hydrolase L1)
- TSC22D3 (TSC22 domain family member 3)
- F13A1 (coagulation factor XIII A chain)
- RAB25 (RAB25, member RAS oncogene family)
- NQO1 (NAD(P)H quinone dehydrogenase 1)
- EPHA4 (EPH receptor A4)
- CPM (carboxypeptidase M)
- PLCXD1 (phosphatidylinositol specific phospholipase C X domain containing 1)
- FOS (Fos proto-oncogene, AP-1 transcription factor subunit)
- GPX3 (glutathione peroxidase 3)
- DUSP1 (dual specificity phosphatase 1)
- TXNRD1 (thioredoxin reductase 1)
- OAT (ornithine aminotransferase)
- PHGDH (phosphoglycerate dehydrogenase)
- GAGE3
- CD163 (CD163 molecule)
- RBM47 (RNA binding motif protein 47)
- UGDH (UDP-glucose 6-dehydrogenase)
- VPS72 (vacuolar protein sorting 72 homolog)
- KRT1 (keratin 1)
- EPAS1 (endothelial PAS domain protein 1)
- RAB20 (RAB20, member RAS oncogene family)
- HMOX1 (heme oxygenase 1)
- KLK5 (kallikrein related peptidase 5)
- MAGEA3 (MAGE family member A3)
- ADM (adrenomedullin)
- FGG (fibrinogen gamma chain)
- SLC7A11 (solute carrier family 7 member 11)
- 1060P11.3
- TRIB3 (tribbles pseudokinase 3)
- GLUL (glutamate-ammonia ligase)
- LHX2 (LIM homeobox 2)
- AKR1C2 (aldo-keto reductase family 1 member C2)
- EGR1 (early growth response 1)
- IMPA2 (inositol monophosphatase 2)
- LOC100272216
- G0S2 (G0/G1 switch 2)
- HSPA1A (heat shock protein family A (Hsp70) member 1A)
- SELENOP (selenoprotein P)
- CEBPB (CCAAT enhancer binding protein beta)
- CHI3L1 (chitinase 3 like 1)
- GLA (galactosidase alpha)
- AREG (amphiregulin)
- CHN1 (chimerin 1)

Decreased expression (49):
- ARHGDIB (Rho GDP dissociation inhibitor beta)
- BAX (BCL2 associated X, apoptosis regulator)
- CBLB (Cbl proto-oncogene B)
- CCL2 (C-C motif chemokine ligand 2)
- CCL5 (C-C motif chemokine ligand 5)
- CD24 (CD24 molecule)
- CD81 (CD81 molecule)
- CDKN1C (cyclin dependent kinase inhibitor 1C)
- CLIC3 (CLIC family member 3)
- COL9A3 (collagen type IX alpha 3 chain)
- CXCL12 (C-X-C motif chemokine ligand 12)
- CXCL8 (C-X-C motif chemokine ligand 8)
- EMP1 (epithelial membrane protein 1)
- EPHA3 (EPH receptor A3)
- FAS (Fas cell surface death receptor)
- FGFR4 (fibroblast growth factor receptor 4)
- FOSL1 (FOS like 1, AP-1 transcription factor subunit)
- GBP1 (guanylate binding protein 1)
- HES1 (hes family bHLH transcription factor 1)
- ID2 (inhibitor of DNA binding 2)
- ID4 (inhibitor of DNA binding 4)
- IFIT1 (interferon induced protein with tetratricopeptide repeats 1)
- IFITM1 (interferon induced transmembrane protein 1)
- IGHM (immunoglobulin heavy constant mu)
- IGL (immunoglobulin lambda locus)
- IGLL3P (immunoglobulin lambda like polypeptide 3, pseudogene)
- ISG15 (ISG15 ubiquitin like modifier)
- JCHAIN (joining chain of multimeric IgA and IgM)
- KRT13 (keratin 13)
- LIPG (lipase G, endothelial type)
- MARCKSL1 (MARCKS like 1)
- PAK1 (p21 (RAC1) activated kinase 1)
- PKIG (cAMP-dependent protein kinase inhibitor gamma)
- PPIB (peptidylprolyl isomerase B)
- RELB (RELB proto-oncogene, NF-kB subunit)
- SALL1 (spalt like transcription factor 1)
- SAMHD1 (SAM and HD domain containing deoxynucleoside triphosphate triphosphohydrolase 1)
- SERPINE2 (serpin family E member 2)
- SFRP1 (secreted frizzled related protein 1)
- SMARCA4 (SWI/SNF related BAF chromatin remodeling complex subunit ATPase 4)
- SOX4 (SRY-box transcription factor 4)
- SRGN (serglycin)
- TCN1 (transcobalamin 1)
- TGFBR2 (transforming growth factor beta receptor 2)
- TMEM47 (transmembrane protein 47)
- TRIM2 (tripartite motif containing 2)
- TRIM22 (tripartite motif containing 22)
- VCAM1 (vascular cell adhesion molecule 1)
- VEGFC (vascular endothelial growth factor C)
